SOX11
Homo sapiens, Harmonizome dataset CM4AI KOLF21J CRISPRi Gene Perturbation Atlas

SRY (sex determining region Y)-box 11. This intronless gene encodes a member of the SOX (SRY-related HMG-box) family of transcription factors involved in the regulation of embryonic development and in the determination of the cell fate. The encoded protein may act as a transcriptional regulator after forming a protein complex with other proteins. The protein may function in the developing nervous system and play a role in tumorigenesis. [provided by RefSeq, Jul 2008] (NCBI Entrez Gene Database, 6664)

Set type: gene perturbation
Association: gene-gene perturbation associations by differential expression of gene A following perturbation of gene B
Measurement: gene expression by RNA-seq

Increased expression (230):
SLC26A4, PAX7, ARHGAP36, OLIG1, OLIG2, TNFSF10, VAMP1, SLC9C2, ABCG5, BSX, FFAR4, CCL5, SKOR2, CTRC, KLRK1, MAGEA6, ADRB2, PDIA2, DCAF4L1, FOXA2, CASP4, OR10A4, TDRD6, NLRP10, GMFG,
PRSS21, IGFN1, FXYD3, ZC2HC1B, CD3E, CD33, ISLR2, NEUROD1, MAGEC3, EPHB3, TNFSF4, RNF39, CRH, RLN1, APOBR, NUDT18, PNOC, WNT8B, LGALS2, GYS2, TPPP, GLB1L, CHRND, LOC122526780, ASB4,
SPATA31H1, HTR3E, UGT2A1, HNF1B, DLK2, NPIPB8, C9, PLB1, ASB5, LMNTD1, STX11, H3C13, SMIM45, CFAP107, AJM1, ERVW-1, AVPR1B, CYP21A2, HEYL, ASB11, NPFF, C1QL4, C1QL2, SPDYE6, FPR2,
OR5P3, TMPRSS11D, HLF, HRH1, SLC6A18, LY86, NOTO, GRXCR1, LOC390937, NKX2-2, GZMA, GDF10, TPTE, IL4, SCRT1, CALCA, SCN10A, CRLF2, C1orf87, SLC6A1, P2RX2, PLET1, KLF4, MAP3K19, HHLA2,
HMGB4, LGALS14, ACTC1, EFCAB12, SLC35F2, FAIM2, AMIGO1, EDN1, SHOX2, PALMD, DACT3, MORC1, HAVCR1, NPFFR1, KLK11, IL1B, IL18, ILDR2, TAPBPL, LYL1, VWA3B, SCNN1B, EVPLL, NTN3, ANKFN1,
TPTE2, LY9, BCL2L15, CD27, MOS, PLA2G2C, ZP1, CEACAM16, APOL1, GCM1, RHAG, TMEM86B, TTC24, GOLGA8M, OR52N2, CIB3, GSDMC, ADAM20, HTR4, ALLC, ST18, CFB, CRTAM, ITGAM, SHISA3,
AQP1, IL12A, CALML5, OR13A1, IL26, POTEE, OR8H1, IL25, LAMB3, ERMN, NPY2R, CNGB1, DES, GMPR, OR1F1, RYR2, HRH4, CMKLR1, TADA2B, CCDC160, DOCK9, KIAA0319L, RORA, TPST1, ABCC2,
G3BP1, FTCDNL1, TRIM21, FBXL14, DNAH2, APP-DT, MEGF6, TMEM106C, NCAPH, CTSL, ADD2, FGF18, RAMACL, RIN2, SPATS1, VGLL3, PIGN, SAE1, H2AC11, B3GNT3, MRO, SLC22A4, PTAFR, C5orf58, COL17A1,
RASGRP4, ERC1, RBM10, CREB3L2, SRPK2, FHIP1A, MBD2, BICRAL, ARNT2, MRPL40, HARS1, MTHFD2, CIAPIN1, ACER3, PCYOX1, EIF2S1, BTBD8, RPL22L1, HDAC3, SPINT1, NUP155, ZCCHC7, NUTM1, GRID1, SLC38A10,
FAM216A, RPS29, NIPAL1, KLHL29, NOP10

Decreased expression (97):
- NFAM1 (NFAT activating protein with ITAM motif 1)
- LRTM3 (leucine rich repeat transmembrane protein 3)
- WSCD2 (WSC domain sialate O sulfotransferase 2)
- CHRFAM7A (CHRNA7 (exons 5-10) and FAM7A (exons A-E) fusion)
- TNS2 (tensin 2)
- HHEX (hematopoietically expressed homeobox)
- SLC22A16 (solute carrier family 22 member 16)
- EXOC1 (exocyst complex component 1)
- BTK (Bruton tyrosine kinase)
- TCP11L2 (t-complex 11 like 2)
- CYP27B1 (cytochrome P450 family 27 subfamily B member 1)
- VCX (variable charge X-linked)
- CEP68 (centrosomal protein 68)
- SOX11 (SRY-box transcription factor 11)
- CPB2 (carboxypeptidase B2)
- TMEM217 (transmembrane protein 217)
- IQCJ (IQ motif containing J)
- ZNF792 (zinc finger protein 792)
- CATSPERD (catsper channel auxiliary subunit delta)
- COX7A1 (cytochrome c oxidase subunit 7A1)
- EFHC2 (EF-hand domain containing 2)
- ACP7 (acid phosphatase 7, tartrate resistant (putative))
- UNC13C (unc-13 homolog C)
- AMH (anti-Mullerian hormone)
- CD200R1 (CD200 receptor 1)
- PARVG (parvin gamma)
- SH3TC2 (SH3 domain and tetratricopeptide repeats 2)
- GABRR1 (gamma-aminobutyric acid type A receptor subunit rho1)
- ODC1 (ornithine decarboxylase 1)
- DNAJC13 (DnaJ heat shock protein family (Hsp40) member C13)
- RGS16 (regulator of G protein signaling 16)
- NASP (nuclear autoantigenic sperm protein)
- TEPSIN (TEPSIN adaptor related protein complex 4 accessory protein)
- STYK1 (STY kinase 1)
- BCL3 (BCL3 transcription coactivator)
- CDKN2D (cyclin dependent kinase inhibitor 2D)
- TRIM3 (tripartite motif containing 3)
- DTD1 (D-aminoacyl-tRNA deacylase 1)
- DMTF1 (cyclin D binding myb like transcription factor 1)
- HTATSF1 (HIV-1 Tat specific factor 1)
- CFAP36 (cilia and flagella associated protein 36)
- JPH4 (junctophilin 4)
- RUFY2 (RUN and FYVE domain containing 2)
- PPP2R5D (protein phosphatase 2 regulatory subunit B'delta)
- DDR2 (discoidin domain receptor tyrosine kinase 2)
- ANKUB1 (ankyrin repeat and ubiquitin domain containing 1)
- POGLUT1 (protein O-glucosyltransferase 1)
- C8orf76 (chromosome 8 open reading frame 76)
- DIP2C (DIP2 acetate--CoA ligase C (putative))
- CENPV (centromere protein V)
- ZNF784 (zinc finger protein 784)
- ALPL (alkaline phosphatase, biomineralization associated)
- H1-0 (H1.0 linker histone)
- NDUFS5 (NADH:ubiquinone oxidoreductase subunit S5)
- NCS1 (neuronal calcium sensor 1)
- ADH4 (alcohol dehydrogenase 4 (class II), pi polypeptide)
- MAP6 (microtubule associated protein 6)
- C5orf63 (chromosome 5 open reading frame 63)
- DNAH14 (dynein axonemal heavy chain 14)
- TFAP2E (transcription factor AP-2 epsilon)
- SERPINI2 (serpin family I member 2)
- H3C14 (H3 clustered histone 14)
- SCN7A (sodium voltage-gated channel alpha subunit 7)
- PPP1R9B (protein phosphatase 1 regulatory subunit 9B)
- NOXO1 (NADPH oxidase organizer 1)
- B3GALT6 (beta-1,3-galactosyltransferase 6)
- PPM1D (protein phosphatase, Mg2+/Mn2+ dependent 1D)
- CBS (cystathionine beta-synthase)
- H3C6 (H3 clustered histone 6)
- EFNA1 (ephrin A1)
- PDE7A (phosphodiesterase 7A)
- FUCA2 (alpha-L-fucosidase 2)
- TMEM201 (transmembrane protein 201)
- GRB2 (growth factor receptor bound protein 2)
- GPR183 (G protein-coupled receptor 183)
- TSLIG3B (tRNA splicing ligase complex subunit 3B)
- UBE2F (ubiquitin conjugating enzyme E2 F (putative))
- TTLL7 (tubulin tyrosine ligase like 7)
- NDUFB8 (NADH:ubiquinone oxidoreductase subunit B8)
- MSANTD3 (Myb/SANT DNA binding domain containing 3)
- ZRANB2 (zinc finger RANBP2-type containing 2)
- RPL13 (ribosomal protein L13)
- COMT (catechol-O-methyltransferase)
- RANBP1 (RAN binding protein 1)
- ABRACL (ABRA C-terminal like)
- ZNF107 (zinc finger protein 107)
- OCIAD1 (OCIA domain containing 1)
- COPS7B (COP9 signalosome subunit 7B)
- MAGI1 (membrane associated guanylate kinase, WW and PDZ domain containing 1)
- POGK (pogo transposable element derived with KRAB domain)
- PBXIP1 (PBX homeobox interacting protein 1)
- FAM111B (FAM111 trypsin like peptidase B)
- IDH3A (isocitrate dehydrogenase (NAD(+)) 3 catalytic subunit alpha)
- RIT1 (Ras like without CAAX 1)
- PDE9A (phosphodiesterase 9A)
- LTBP4 (latent transforming growth factor beta binding protein 4)
- ADORA1 (adenosine A1 receptor)
